Organism: Homo sapiens
Source: Harmonizome dataset CMAP Signatures of Differentially Expressed Genes for Small Molecules
Set type: small molecule perturbation
Association: gene-small molecule associations by differential expression of gene following small molecule perturbation
Measurement: gene expression by microarray

Increased expression (100):
ACSL4, AIRIM, ANKMY1, AP1S1, APAF1, ASTE1, ATP2C1, ATXN7, BLTP1, BLZF1, BRCA2, C5AR1, CBX6, CR1, CTSS, DCAF10, DDX3X, DNAJC24, EDEM3, EID1, ELMO2, EPOR, ERAP1, ERAP2, FECH,
FLRT2, FSCN3, GTF3C1, H4C3, HACD2, HBS1L, IBTK, IFT56, IREB2, IRGQ, ISCA1, KCTD3, LIN7C, LOC202181, LRIF1, LRP12, MAML3, MANEA, MAPKBP1, MBNL1, MED20, METAP2, MPHOSPH9, MTM1, NEDD8,
NIP7, NIPBL, NOTCH2, NRP1, NSD2, NTAN1, ORC3, ORC4, OSBPL3, PCBP2, PCMT1, PCNX1, PDE3B, PDK1, PEX1, PLK4, PPM1A, PTMA, RBM48, RBM8A, RBMS1, RCAN1, REV1, RIOK3, RNGTT,
RPL10, SAMSN1, SEC62, SIAH1, SMC5, SPIDR, SPPL2B, SUZ12P1, TAF9B, TANK, TIA1, TMED2, TMEM156, TOR1AIP1, TOX4, TPT1, TRIM14, TSC22D2, TUBB3, VASP, WASF1, WSB1, ZC2HC1A, ZNF280D, ZNF451

Decreased expression (99):
ENO3 PLCD1 CHRNA2 PIM1 SLC50A1 KYAT1 DDA1 THAP7 AP1B1 NUBP2 CRYM ZDHHC18 SLC1A5 DDX54 INPP5E FBXL15 SEMA4D CD1A PEX26 CPA2 TTLL12 B4GALT2 CETN1 SRPK3 CEP131
DOLPP1 KDM7A UBXN6 CTDP1 ZKSCAN3 CHST5 PIK3C2B MPP1 CCNP JMJD4 ERCC8 LXN PMM1 CDK6 SIRT6 RELB DGAT1 SH3GL1 BANP LINC00312 SPRING1 CDIP1 APOD PPT2 SLC2A5
IFIT2 AKTIP HYAL2 LY6E KCNMB4 TMEM184B NECAB3 STBD1 GRM4 OR2C1 QPRT CTAGE9 OGDH DDX31 BBC3 OCEL1 PCSK1N ZNF189 DIP2A PSG4 GCNT1 ZNF510 TMPRSS6 GRPR MON1B
ZNF85 PSTPIP1 DECR2 FBXL6 GLB1L2 INO80D CTRL FKBP2 KCNS1 TRAF6 DOK3 NPPA APBB3 SSBP3 STK25 CLDN11 ENG ACP2 PSKH1 CHIC2 CLPB RECQL4 TRMT2A TMED3

Gene list: mafenide-1441
